Chlorpyrifos-82 mg/kg in CMC-Rat-Heart-1d
Rattus norvegicus, Enrichr library DrugMatrix

Set type: genes differentially expressed in rat or human cells and tissues after a compound
Resource: https://ntp.niehs.nih.gov/drugmatrix/

Up-regulated or higher (289):
Abhd18, Abtb2, Acaa2, Acadm, Acads, Acadvl, Acat1, Adora3, Afg3l2, Agl, Akr1c14, Akt1, Akt2, Aldh3a2, Aldh6a1, Anapc5, Ankmy2, Ankrd10, Anxa5, Ap1s2, Ap3m1, Apoo, Araf, Arhgap21, Arl8b,
Atp5f1a, Atp5f1c, Atp5mc3, Azi2, Bckdhb, Bckdk, Bhlhe41, Bnip3l, Btbd1, Bud31, Card19, Carhsp1, Ccdc28a, Ccl6, Ccng1, Ccni, Cd63, Cd74, Cdk19, Cdv3l1, Cebpd, Cep85, Cert1, Chordc1, Chtopl1,
Cisd1, Clic2, Clta, Clu, Coa5, Copa, Copb2, Cops6, Cops9, Cox5a, Cox6a2, Cox7b, Cox8b, Cryab, Cs, Csde1, Cstb, Ctnnal1, Ctsf, Cxxc5, Cyb5b, Dcxr, Ddc, Ddi2, Ddx50,
Decr1, Depp1, Dhdds, Dlat, Dnajc8, Dnajc9, Dnpep, Dram2, Dsp, Dync1i2, Dync1li2, Echs1, Ei24, Eif3h, Eif5, Emc3, Enc1, Fabp4, Fam111a, Fam162a, Fam76a, Fh, Fhl1, Fth1, Fundc1,
Fxr2, Gadd45a, Ghdc, Glul, Gpc1, Gpcpd1, Gpihbp1, Gsta2, Gtf2h5, Hhatl, Hibadh, Hmgn1, Hprt1, Hrc, Hspa5, Hspb7, Hspb8, Ikzf5, Immt, Inpp5a, Irf2bpl, Irf7, Ivd, Jade1, Jam2,
Jup, Kcna2, Klc1, Klf15, Klf9, Kmt5a, Lage3, Lama4, Lamp1, Lcp1, Lias, LOC690109, Luc7l2, Lyz2, Maf1, Marchf6, Mccc1, Mfge8, Mfn1, Mfn2, Mier1, Mpc1, Mrpl16, Mrps23, Mrps27,
Mrps30, Mrps35, Msrb1, Mtx2, Mybpc3, Mylk3, Nap1l4, Ndufa10l1, Ndufb10, Ndufb5, Ndufb8, Ndufs2, Ndufs6, Ndufv2, Nek9, Nfe2l2, Nisch, Nme2, Nptxr, Nr1d2, Nrbp2, Nudt21, Nupr1, Oas1k, Obscn,
Optn, Pacsin3, Park7, Pccb, Pdk1, Pdp1, Pecr, Pelo, Per1, Perp, Pgap6, Phb2, Pik3ip1, Plin3, Pln, Plpbp, Pnpla2, Pop5, Prkab1, Prkar1a, Prkd3, Prodh1, Psenen, Ptgr1, Ptgr2,
Ptpn11, Pxmp2, Rab5if, Rack1, Rbm39, Rere, Retsat, Rexo4, RGD1561117, Rhot1, Rnf10, Rpl10, Rpl29, Rpp14, Rps11, Rps15, Rps17, Rps3a, Rps6, Rps7-ps20, Rps8, Rsrc2, RT1-Da, Ryk, S100a9,
Samm50, Scn1b, Scoc, Scp2, Sdcbp, Secisbp2l, Selenbp1, Selenop, Selenow, Serf2, Sesn1, Slain2, Slc2a4, Slc30a9, Slc35f5, Slc6a8, Sln, Slpi, Smim7, Snx2, Snx33, Sparc, Spink8, Tacr1, Tagln,
Taldo1, Tcp11l2, Terf2ip, Tln2, Tmcc2, Tmod1, Tmod3, Tnfsf12, Tob2, Tpd52l1, Trim35, Trim63, Tspan12, Ttc1, Tyrobp, Ube2b, Ube2g2, Ubxn6, Ucp2, Ugp2, Uhrf2, Uqcrc2, Use1, Usf2, Usp2,
Vamp5, Vegfa, Vps51, Wbp2, Wdr13, Wdr18, Ybx1, Ypel3, Zdhhc4, Zfand6, Zfp330, Zfp36l1, Zfx, Zfyve21

Down-regulated or lower (311):
Timm23, Cdc42, Cav1, Mrpl28, Gda, Srm, Rad23b, Ltap1, Ndufaf8, RGD1561181, Tomm22, Fads3, P4hb, Phospho1, Htra1, Ube2f, Sf3b2, Phlda3, Rps20, Dab2ip, Arl6ip5, Acadl, Ciapin1, Zeb1, Baat,
Ythdf3, Tmem50b, Puf60, Ndufb7, Pkp2, Akr1a1, Ibsp, Psmc4, Itm2c, Vdac3, Psmc2, Hspb6, Tln1, Psmg1, Ndufa3, Fndc3b, Txn1, Mrps24, Sorbs2, Pmp22, Psmc1, Trim72, Ppp2r1b, Akr1b1, Rpl23,
Bri3, Sh3bgr, Lmcd1, Chchd3, Tcp1, Tagln2, Mrpl42, Col5a3, Tpt1, Kgd4, Pkdcc, Tfrc, Eln, Palm2akap2, Cavin2, Tnfrsf12a, Arid2, Egln3, Acta2, Osbpl9, Slc38a2, Mcrip2, Pnp, Ppif, Hacd1,
Lhfpl6, Sparcl1, Hip1r, Ddx6, Adamtsl4, Fkbp1a, Sod2, Pitpnb, Rps10, Dnajc15, Actn2, Eif2s1, Tuba1b, Tubb4b, Tubb5, Mtus1, Rrad, Tmem184b, Rexo2, Acta1, Aoc3, Cycs, Trak2, Hmga2, Coq7,
Alas2, Uqcrh, C17h6orf62-ps1, Psme2, Psme1, Hspb3, Podxl, Mrpl15, Col4a5, Anxa1, Gipc2, Efr3a, Rnpep, Mgp, Jagn1, Mdh2, Uqcc1, Rps19, Rpl12, Psmb7, Pcsk6, Pdlim1, Tsc22d4, Wsb2, Sptbn1,
Pgam1, Igfbp5, Smad5, Penk, Wtap, Ppfibp1, Tns1, Med25, Tle5, Snx5, Msl2, Snrnp27, Pde4dip, Tmed7, Plbd1, Atp5pb, Sae1, Dus1l, Gja1, Ppp1cc, Rnps1, Crym, Rbpms, Churc1, Ctbp1,
Ldha, Stat3, Miga2, Rbbp7, Ndufa5, Ybx3, Lrrfip2, Ube2v2, Kansl2, Ptgis, Rpl39, Tgm2, Efnb3, Tppp3, Ppp1r3c, Ndufs7, Thap3, Dcn, Hcfc1r1, Tsen34, Myl3, Iqsec2, Cuta, Ppp3r1, Flna,
Shank3, Atp5po, Bmal1, Ppa1, Ppp4r1, Sgcb, Nnt, Lamtor3, Tmem126a, Fitm1, Galnt2, Ldhal1, Sox18, Dot1l, Rcan2, Kdelr2, Cd48, Dusp3, Dlc1, Ezr, Ube2j2, Rangrf, Rpl10a, Tcea3, Trim28,
Pgm1, Ckm, Atp1b1, Lzts2, Ak3, Adam15, Banf1, Mrps16, Gfm1, Oxa1l, LOC100125365, Sert1, G0s2, Mef2a, Tmem263, Sub1, Cox14, Pabir1, Mlip, C20h6orf136, Rbpms2, Polr2c, Rpl32, C19h1orf198, Sdhb,
Ube2l3, Bcap31, Alpk3, Dennd5a, Pcolce, Hopx, Bzw1, Atp5mc1, Ccn2, Dstn, Nlgn2, Tnni3k, Tcf4, Stt3b, Prdx2, Hnrnpm, Pdlim3, Nedd4, RGD1565157, Cpt1b, Prkar2a, Snx3, Cdkn1a, Eif4a1, Anp32e,
Timm21, Mtch2, Sdhd, Ndufb11, Crat, Ctdsp1, Selenof, S100a4, Rhoc, Ehd2, Ap2m1, Apln, Zfp219, Mrfap1, Egln1, Tpm4, Rtl8a, Bmpr2, Ldb3, Lum, Mrpl27, Itpa, Baiap2, Sec11a, Kiaa1191,
Polr2g, Casq1, Mfap5, C1qbp, Dhrs7c, Glod5, Ubl4a, Tmem14c, Usp47, Loxl1, G3bp2, Myadm, Csrp3, Ltbp4, Cltc, Emc10, Tmem65, Itga7, Icam2, Slc16a1, Dmac1, Rpl6, Kank1, Ciao2b, Slc25a4,
Ube2r2, Fhl2, Casq2, Gask1b, Mrpl11, Wdr83os, Dynll1, Hspe1, Ehd4, Prph, Timm17a
